# ENTREP1

Organism: Homo sapiens
Source: CM4AI KOLF21J CRISPRi Gene Perturbation Atlas, Harmonizome

Up-regulated genes (236):
CFAP144, MSANTD1, ZC3H11D, ACOT12, HBB, PTX3, SLC35D3, TMEM40, KIAA1549, HOPX, EPS8, CEP85L, CHRND, ACSM1, COX7A1, GHSR, MAGEC3, H3-5, IRX4, RAB38, CYP21A2, ARPC1B, CATSPERH, CCDC22, USP42,
STRADB, FBXO43, CRIP2, EMCN, FMO1, RAB4B, ANO3, AP3B1, MCUB, CPXM1, OR2T8, CFAP90, NFATC1, IL17C, SLC2A7, FOSB, BANF2, ZNF334, TTC21A, DNAJB12, CNTN6, SLC5A3, CD22, PSG3, RABEP2,
MAGED2, TGM7, HRCT1, RAPGEF6, TAS2R19, CTSF, B3GNT9, CALML6, WHRN, BTNL2, COL9A1, CCDC78, ANKS4B, SPATA45, TRIM55, OR52E5, ACTA2, P2RY6, ZNF791, SMOC1, RGS11, GPD1L, IGFL2, TMIGD3, SYCP1,
ADM, ASCL5, CDK19, TMPRSS4, MYOM3, ZNF441, EXOC3L1, IFITM10, CPED1, AMN, C9orf50, ERFL, CKB, H3C13, SPNS2, ZNF415, OR2AG2, ADAM32, CHD5, SLC36A3, ATP5MGL, GOLGA8R, KIAA1958, PARP6, CCDC27,
NARF, EDN3, CD226, ARHGAP30, OSGIN1, DLEC1, FETUB, FUT3, THEM5, BIRC7, SPAG6, SEZ6L, CDH22, CFAP73, KLHL35, DAPK1, KLHDC1, DEFB109B, TCN1, AHSP, HERPUD1, CDKL4, MYPN, BEAN1, GPRC6A,
ADAM29, LOC124901872, CRYBA4, LGR5, ITIH4, SLC71A2, HPR, PTPRU, TAFA3, JRK, IL25, MYH15, ADRA1D, OR2A12, PLOD3, TMEM139, TLR2, EPPIN, CTC1, MRC1, OR9A2, KCNRG, NOS2, SCIN, NR1D1,
RPS6KA3, ASPM, PCP4L1, OR2A5, RHBDD3, CCT6B, ECM1, LTF, TIGIT, SLC11A1, MESD, CYP26A1, CERKL, GATA2, POLL, UPB1, MIA, HLA-DOB, KCNA1, ETV7, TRAPPC14, TMPRSS11F, CD80, ORC1, PCDHGA7,
IGLL1, IBSP, BHLHE41, HPD, SKIC3, CYP2F1, XCR1, GEMIN6, MAP6, PSMD14, GDF3, APOBEC4, RAD9B, STX10, ZNF662, PHF24, CYP2A6, CLCN7, C9orf152, CLEC3A, TSLP, TMEM88, MYMK, KCNA3, SLC38A11,
ALOX15, ERO1B, SLC23A3, CRYGN, TBX6, ADIPOR1, FKBP6, SMIM28, SLC7A3, KLHL1, MLANA, PROK2, S100A2, TNFRSF13C, LGR6, RHOJ, POLR2D, RAP1GDS1, VWF, PID1, ZEB1, IL21R, PRR15L, SLC36A2, RAG1,
SH3PXD2B, FTCDNL1, LY6S, C2orf92, KDM2B, OAS3, FPR1, CCDC87, HRH1, DNAH12, MAMSTR
